MPEG1
Homo sapiens, Harmonizome dataset LINCS L1000 CMAP CRISPR Knockout Consensus Signatures

macrophage expressed 1 (NCBI Entrez Gene Database, 219972)

Link: https://ncbi.nlm.nih.gov/gene/219972
Set type: gene perturbation
Association: gene-gene associations by differential expression of gene A following perturbation of gene B
Measurement: gene expression by L1000 assay

Increased expression (249):
MAP7, STK26, SERPINF1, CHAC1, MBL2, RAMP1, CILP, CD14, SPRY1, RHOBTB3, NAV3, ELOVL5, NEAT1, KANK2, PHACTR2, H2BC12, PMP22, APOD, YBX3, SPRED2, CDC20, MLPH, NPY, SFRP4, AK1,
OSR2, FAM30A, CP, DUSP5, AGR2, SPINK2, PLK2, TGM2, PTN, AGAP1, MS4A6A, GNA11, PERP, GADD45A, CEL, GNAS, CHIC2, DYNLL1, BAG2, TPSAB1, CCNG2, AKR1C2, SPATS2L, CYTH1, PRSS23,
PTK2B, CPM, CXCL13, ADAM9, TDO2, HMOX1, LGR5, MYC, REXO2, COL15A1, KCTD5, PCLAF, CLGN, USP32P2, NPTN, WASL, CDK2AP1, DDAH1, EFNB2, TYMS, SPON2, PROM1, IGF2R, KRT19, JMJD1C,
CXCL10, SKIC2, CRY1, DCN, COL5A1, HACD1, SEPTIN9, FN1, ATP2B4, PHYH, ALDH1A3, CCDC86, SENP6, TGFB3, LTF, UBL3, DPYSL2, ENC1, MITF, CD163, MRPL12, YRDC, FRS2, ZDHHC11, SYNE3,
MYO10, CFB, STAM, NAMPT, OTUD3, COCH, ITGAM, ENTPD4, COL4A5, LTN1, TMEM158, SERPINB2, ALDH3A2, ARL6IP5, PCP4, ANGPT1, CKM, SLC39A6, UBR2, KIF5B, CHKB, DUSP10, SFN, RBFOX2, GCLC,
PDZRN3, MEIS1, ASPN, TRIO, PTPRD, DSP, ABCD3, CHI3L2, LAMB1, PGGHG, SYNE1, C1S, SERPINI1, TPPP3, MMP1, BTBD3, LGALS8, DUSP2, SSX1, GEM, SIK1, EML3, NKX3-1, VPS13B, RPS4Y1,
BECN1, GLA, TMPRSS2, PLPP3, ANKRD17, MAPK1, PPP4R3A, MFHAS1, CLDN4, NID2, ATP2A2, POSTN, IRS1, MLLT11, PEG10, C3, CD55, GTF2A2, SPRY2, FKBP11, ABHD2, ZNF106, EIF4G3, SVIL, RGS4,
COL3A1, ITGB2, COL1A1, CNPY3, MIR22HG, GRAMD4, EMP1, STK25, TTC17, HSPA1A, CSRP3, MTCH1, GULP1, SERPINH1, TPM1, DKFZP586I1420, NPR3, NISCH, PTP4A3, TGFBI, EFHD1, AGT, PLD3, GPATCH8, IDO1,
HMGXB4, DUS1L, KLHDC2, HERC1, REV3L, LMNA, TASOR2, IGFBP1, BASP1, EFR3A, DNAJB2, MYOF, CTH, FNDC3B, MTMR3, FBLN1, VEGFA, NPC1, DVL1, SSBP2, CAMKK2, PAGE4, ST18, SUN1, SKP2,
INHBA, HP, KCND3, FAM3C, GALNT3, HNRNPH2, RCAN2, TRIOBP, GGA1, SGMS1, SMURF1, TIPARP, PLXDC1, COL16A1, ATP8A1, TRIM13, OGT, THBS4, AKAP13, SRP54, LRPAP1, MYB, KIDINS220, S100A4

Decreased expression (250):
HBB, MT1H, ADAT1, CD40, ALCAM, MT1HL1, MT1F, MT2A, MT1G, ADIRF, CRABP1, ARNT2, MT1E, CXCL12, CA2, MT1X, SDC1, FABP4, EEF1A2, NTRK2, LGALS13, AQP3, EIF5A, PI3, KCNJ16,
CLIC5, ID1, NRN1, EMP2, RPS6KA2, NELL2, CXCL14, PCSK1N, HOXC6, PTPRZ1, PLK1, SORL1, FGFR2, PRDX2, MYBL2, DAXX, LCP1, DHCR24, NPTX2, ATP5MC2, MDK, PADI2, PTPRN2, DLX2, SPINK5,
NSG1, FKBP4, CLTB, ORC1, UMOD, ATRAID, RNF187, PTGS2, FABP1, SLC12A1, CXCL6, PF4, ROBO1, FCGBP, POLR2I, PCLO, NPY1R, CDH13, ARG2, PPBP, MDFIC, ALDH3B2, TCEAL2, RCAN1, HYOU1,
KIF18A, ACAT2, CEACAM5, CLC, SPC25, CEACAM7, TMT1A, RNF128, TGFA, WNT5A, LRP4, CD96, EXO1, PSMC3, RBM34, NTS, ALDH5A1, MBD1, HLA-DRA, LSM5, SET, ALDOB, GATM, BHLHE41, PDCD4,
CRYBG1, NLGN4X, EIF4EBP1, JADE2, RPS6KA1, BEX3, PLPBP, DKK3, VWF, CEP15, OIP5, BMP2, PEBP1, SLC6A8, CPE, ELF1, ALOX15B, ATP10B, GUCY2C, GREM1, HAPLN1, SHCBP1, FZD6, IL7R, ID3,
POGLUT1, CYP4B1, GINS3, MKI67, LY75, PUF60, UCP2, MAL, RAD54B, GRAMD1C, ARHGAP15, IGFBP2, SYBU, PCSK1, PDZK1IP1, MAB21L2, PAPSS2, TP53TG1, PDE4B, FEZ1, SLC26A3, MARCKS, TEAD4, LRRC19, GINS4,
RNASEH2A, GPA33, C8orf33, SORBS3, SLC22A4, ASF1B, DOK5, THBD, ATP1A1, CES1, ADD3, DIRAS3, NFIB, C7, TMEFF1, DMD, UGT2B28, KRT13, ATOX1, RAB29, SF3A2, CTSW, PHLDA1, L1TD1, PBX1,
GPM6A, CDKN1B, EIF3K, EPRS1, TPD52, POGLUT2, TFPI, TRIM14, TCEA1, BRCA1, ALPL, OLFM4, ZFAND1, LINC00623, ZNF232, GPI, DCUN1D1, HEY1, CSTA, SKA1, SHB, PSMA7, SPOCK2, S100P, GALNT6,
COL11A1, PRIM1, CIRBP, MFAP3L, DSG1, TFF1, TFDP1, CALCRL, ALDOA, OGFOD1, COL8A1, SLC35A5, FBP1, TP53, MDH2, DUOX2, TOR3A, SKIC8, ITM2C, TP63, NDE1, IRAK3, GEMIN2, NUDT21, MSMO1,
DNAJA3, PPIF, SLC12A2, FGF13, CALML5, SYNPO, ANO10, CX3CL1, CRABP2, KCNJ15, FKBP5, ATIC, CBR3, HPD, FBXO21, SLCO3A1, CAV1, CDH2, BID, MUC2, GTSE1, GLB1, SPRR3, CD74, PRR5L
